# Volasertib_SW 900

Organism: Homo sapiens
Source: Harmonizome dataset Tahoe Therapeutics Tahoe 100M Perturbation Atlas
Set type: drug perturbation
Association: gene-drug perturbation associations by differential expression of gene following drug perturbation
Measurement: gene expression by RNA-seq

Volasertib perturbation in SW 900 cell line (Tahoe Therapeutics)

Increased expression (100):
CXCL8, GBE1, ZSWIM6, EXT1, TRIO, FNDC3B, ABL2, HIVEP2, CRIM1, ATP2B1, KCNMA1, FAT1, ANKRD28, HERC4, RFX2, PLOD2, SAMD4A, AGPAT4, CTBP2, NFATC2, FAM13A, SEMA4A, DSCAM, ASAP1, RABGEF1,
COPA, SIK3, CD109, ARIH1, SLC5A3, ELL2, SUCO, SOD2, INTS6, FNIP1, PTK2, RUNX1, DOCK5, PALM2AKAP2, LHFPL2, ASCC3, MBNL1, GPATCH2L, MGAT5, BIRC6, SND1, ATF6, UBR5, CRY1, GPHN,
TUFT1, CADM1, ERRFI1, EZR, GALNT2, GOLGA4, SEC23A, COG6, PICALM, SMYD3, CPEB2, DNAJC3, FBXW7, HELZ, DYRK1A, RASAL2, TIPARP, RAB1A, CAMK1D, ANO6, GLS2, FRYL, SIRT1, ZCCHC7, DHX15,
LRBA, NPTN, GPC6, USP15, DYRK3, NPM1, TAS2R14, LIMCH1, APBB2, MYOF, MAP3K4, ELOVL5, CDC73, RASEF, LRPPRC, DNM1L, RFX3, DST, KMT2C, TRA2A, HNRNPC, UBAP2, FOSB, GMDS, EMP1

Decreased expression (100):
FN1, GAPDH, CYP1B1, PTGS2, NRG1, FTL, MT2A, ITGA1, TMEM156, HMGA2, PTMA, TMSB10, SQSTM1, IFI27, GLIS3, VIM, HLA-B, NRP1, ETV1, S100A6, FTH1, PKM, TPT1, SOX4, RPL37A,
KLHL5, NDRG1, RPL31, ITGA2, TMSB4X, RPS12, LOC112694756, SYT1, TFPI, RPL35A, RPL26, NTN4, SCD, RPS27, TPI1, OSMR, HLA-A, ABCA1, SOS1, ENO1, RPS29, NAMPT, RPS6, RACK1, RPL28,
TSC22D1, HSP90B1, ASPH, RPS8, RPL12, ENO2, STC2, TIMP1, FOXP1, RPS25, WSB1, LOC102724023, EIF1, RPS3, MKI67, ZMYND8, PLIN2, RPS21, RPS11, IER3, P4HB, HPCAL1, PHLDA1, HIPK2, RPS19,
ITGB5, ETV6, RPS27A, IFI6, RPL9, IFI16, PELO, GPCPD1, HMGA1, ARPC2, S100A9, RUNX2, SMOX, RPS16, RPL37, RPL19, SMIM14, DNAH5, RPS23, CDCP1, ZFP36L1, RAI14, RPL30, ITGA3, TGFA
